# LIVF001-009

Organism: Homo sapiens
Source: Harmonizome dataset LINCS L1000 CMAP Chemical Perturbation Consensus Signatures
Set type: small molecule perturbation
Association: gene-small molecule associations by differential expression of gene following small molecule perturbation
Measurement: gene expression by L1000 assay

Increased expression (267):
TCTN1, NR1H2, ANXA2, TLR4, C5AR1, GNAI1, ZNF467, SMAD3, STEAP4, NCF1C, GMPS, CD36, NOD2, YAP1, HLA-DRB1, TLR7, ABCC5, HES1, SLC37A4, HLA-DRA, SLC22A4, SLC15A3, TRIM58, CXCR1, GASK1B,
HS3ST3A1, HK1, IL17RA, CSGALNACT1, CSF2RA, DYNC2H1, DNALI1, NR4A2, CD14, UBFD1, FGF13, OAS2, CXCR4, OSGIN2, EFHC2, ID4, TLR8, ZNF432, NLRP3, FABP6, FCGR2A, CENPF, TLR1, CDC42EP4, FPR2,
PLAA, THBD, CLEC4A, UFC1, H2BC12, CCR3, TMEM248, RGS4, CD93, DNAI7, METRN, DOK2, KMO, AQP1, DBP, RPL36AL, PIERCE1, IL10RA, TUT7, LRP2BP, ITGB1BP2, ANKLE2, NCF2, PNOC, IRF9,
CFAP45, LPAR2, IFT74, CLPS, LSM5, PNMA8A, CPB1, CFP, KLF11, TNIK, APOBEC3A, SERPINI2, CD74, PYGM, LILRB2, MEF2A, IL12RB2, E2F2, MXI1, MARCHF1, TMPRSS6, CCDC181, RPS29, CD4, TADA2A,
ZNF180, FFAR2, MAPK10, USP4, SKIL, PIK3R5, HPSE, CCDC81, FCGR2B, RPS27, AMMECR1, GPATCH2, SOX3, NCSTN, SLC11A1, TEX41, ITGB6, PLA2G12A, CETN2, PRKD2, REPS2, SH3BP2, JTB, MATCAP2, EGLN1,
CLEC7A, NFE2, NUP62CL, HAX1, PCDHA9, CTBS, H2AC6, IL10, LMO2, CDC42SE1, CDC25B, TRIB2, HDC, TPPP3, NCS1, GPR37, MANSC1, CTRL, PARP8, THAP10, USP16, BTD, OSBPL11, ADI1, ABCA1,
CCR2, LPAR6, CLIP1, AIM2, LRRC8E, TIMP1, APOBR, PTPRJ, ACACB, P2RY13, MTAP, PIGQ, OASL, LRRC8D, ALPL, FPR1, IFT56, DRC9, NPY1R, CYP2A6, FAIM2, ADGRL2, GON4L, SLC16A4, AGPAT5,
USP3, CYTH4, SKAP1, ANXA5, MKLN1, EFHC1, HBB, RPLP1, STX11, CCKBR, ZNF557, TPK1, LGR4, SPAG6, LYZL6, TAT, TMEM204, SERPINA3, PTPRZ1, CDKN2A, KBTBD2, TGM4, PALB2, NACC2, RPL13,
ASPM, NMU, AQP3, GREB1L, XIC, CSF3R, FCN1, SH2D3C, NUDT4, GRK4, SPA17, SLCO2A1, DRC8, CERS4, COQ8B, SAP30, CERS2, FMNL1, PLXNB2, ATP7A, DAAM1, PF4, ARSA, NSDHL, FCGR3B,
PTPRG, COBLL1, TTYH1, CYBB, MAP2K1, TSPAN6, DGKD, PLA2G1B, CRABP2, PRKCQ, THNSL2, EVI5, KANSL1L, OSBPL10, ALPK3, HSPA6, C1GALT1, KLHL21, TNFSF10, PTPRN2, NME5, THEMIS2, SIRPB1, BOLA1, VCAN,
SCNM1, PLEKHA8P1, HDHD3, SDF4, SLC25A14, HOXA2, ERMAP, TLR2, GNG5, RASSF2, NECAB2, ERI2, PIP5K1B, MAD1L1, PFKM, CDS1, GYPC

Decreased expression (345):
ACAT2, HACD3, RPS4Y1, ITGB1BP1, ZFHX2, POU4F1, CASP7, GAS6, CYP2W1, PREP, SMNDC1, FARP1, POMT1, KIR2DL1, GHRH, ATP8B2, BIRC7, CHRNA2, KCNA4, ROCK2, S1PR2, ITGAE, FLT4, KRT8, LUZP4,
FERMT1, SCNN1B, LPP, ENTPD2, HAUS5, ZNF556, PCNA, WFDC8, TMEM51, AOC1, GREM2, SCN5A, TCL6, SYP, DLG4, NPPA, DOCK1, KCNF1, USP49, CCDC86, SLC26A3, PALLD, FBLN5, NOP14-AS1, GLP1R,
TSPYL1, CPLX2, DLD, CAMK2N1, SCN2B, CYSLTR2, SIM1, CHMP6, HRH3, HNRNPA3, LIMA1, CHPT1, TP53TG5, KRT19, MYO1C, CXCL13, TFB1M, KCNA10, AGAP1, MAPK8, MNMIP1, TMEM40, TMEM176A, PHF7, S100G,
APPL1, PINK1, ASAP2, RS1, C3, HIVEP2, FSD1, FAM182A, HUNK, GRIN2B, TAS2R4, BATF3, TSPY1, DGKB, PCCA, SLC29A3, KLC1, DDB1, KIR3DL1, GNL1, IGF2-AS, PLCG2, RAB3IL1, ARHGEF9, HTR6,
CD7, ADRA2A, CLSTN3, WSCD1, KIF1C, TFF3, SOX15, SLC5A6, RUNX1T1, GIPC1, IFNA17, SVEP1, MNAT1, CAMKMT, DLX6, ITPK1, DAB2, CD244, HTR5A, NR0B2, SHOX, PELO, TSPAN4, TMEM151B, RAB29,
LPIN1, ADRA2C, OR10H1, UPK2, TUT1, CLCN6, DCSTAMP, TNFRSF13B, KCTD17, SNTB2, FSTL4, RALYL, SWAP70, B3GAT1, EPS8L3, IDH3B, DLGAP2, EXD2, RERGL, FBXO11, SLC25A11, CDIP1, MYH15, PDGFRL, MAST4,
LINC00474, LSS, MUC13, IL36A, FAM153A, ITPR2, FGFR4, TESPA1, HOXA6, CX3CL1, RANBP17, CTIF, MPPED1, FUT2, IKBKE, CACNG5, POU6F1, ARHGAP22, MYLK, POLG2, ENTREP3, PDE6G, ROM1, APOBEC3F, AGR2,
TLX2, FOXN3-AS2, ADAMDEC1, TCIM, KIF3C, BMAL1, CCDC47, MASP1, AUH, DSPP, ASCL1, CSF1, STMN3, SSPN, PCDHGB4, SEMA3G, CIB2, GBX2, TBC1D2B, PRKACG, UNC13A, A2M, GPR157, GRIA3, LILRA4,
NPEPL1, NALF1, RAB11FIP2, C1orf105, CDR1, LRRN2, GULP1, CDADC1, WTAP, SLC12A3, ELMO2, SLC2A4, TRAPPC9, COL16A1, RETSAT, SH2D1A, PERP, DOCK3, DHX16, OR10H2, ACTR5, RNF17, INPP5J, TRIM16, CDKL1,
ZNF219, NCAM1, MORN1, NCR2, RBMXL2, VRTN, RNLS, DAPK2, PIWIL1, TUBA1A, DTNB, TAAR5, CD83, TCP10L, CBARP, ANKRD36, AKAP5, KRT31, SCGN, MARK1, CXCL12, CYP4F12, HERC3, TMEM120B, TOX,
EIF4A3, TTC28, H4C1, FOXC1, PDK2, EFNA5, CYB5R2, LRIT1, ACR, GABRA6, KRT23, TCP1, INPP5B, SSTR5, DNASE1L3, MREG, INE1, NXN, A4GALT, FAM110B, SF3B5, PSMB6, GPX3, DGCR6L, MRPS2,
ESPN, SLC2A8, APC2, MAPT, C1S, SULF1, CRAT, MME, TRIM48, KLF6, TNFAIP3, PAX9, CTSA, KIR3DL3, CHRNA10, KCNQ4, VIL1, SOX2, DOLPP1, HP, NRIP2, PSG5, ADCYAP1R1, SYDE1, PREB,
PRY, SGCE, PSG2, KIAA0586, SSH3, P2RX3, CD160, PLCH2, PLEKHJ1, ABCD2, OPTN, POGLUT1, CLDN9, AJAP1, RRBP1, TRAK1, SEPTIN11, ACSL5, SLC25A12, AKR7A3, SCD, PLS3, CFDP1, KISS1, GABRA1,
GRAMD2B, KIF25, ID2, BORCS6, CACNB1, OSBPL3, CCNA2, IVD, PLEKHB2, MEP1A, AMELY, NFIX, VSTM4, HAMP, SAC3D1, AACS, GRIA4, PHYH, CCL27, CDH4
